Organism: Mus musculus
Source: Enrichr library RNA-Seq Disease Gene and Drug Signatures from GEO
Set type: genes differentially expressed between conditions of a GEO RNA-seq study
Resource: http://www.ncbi.nlm.nih.gov/geo/

Up-regulated or higher (497):
Ccn1, Pa2g4, Arl6ip1, Papss2, Kctd10, Msi2, Col1a2, Atp5f1b, Nsd1, Soat1, Usp9x, Lars2, Myh10, Podxl, Picalm, Tacc1, Sfpq, Nucleolin, Ptma, Map3k7, Crebbp, Rad21, Col1a1, Pgam1, Ccdc141,
Calm2, Eif4a1, Usp24, Scd2, Taok1, Vim, Smarcc1, Stk38l, Rhoa, Cnbp, Prpf8, Rps3, Hnrnpa1, Nras, Ltbp1, Arcn1, Rhou, Lrrc58, Fstl1, Gatad2b, Cenpf, Ptms, Tns1, Tubb5, Prrc2b,
Stox2, Itga4, Hnrnpa3, Slc39a10, Tardbp, Zbtb20, Cltc, Cep170, Smarca4, GM15662, Pfn1, Tbx20, Mob1b, Serinc3, Rac1, Rnd2, Atp1b1, Ccn2, Rpl3, Rock2, Pbrm1, Kif21b, Smc1a, Zdbf2, Hnrnph1,
Tecr, Prrc2c, Gm29013, Tab2, H3f3a, Tnks, Pde3a, Baz1b, Ankrd17, Tnc, Galnt1, Cbl, Neo1, Mki67, Ctnnd1, Ckap4, Atp1b3, Nfe2l1, Mib1, Gpc3, Ece1, Dsp, Sf1, Col3a1, Hspa4,
Hnrnpf, Irf2bp2, Sptan1, Bsg, Eif5b, Nedd4, Ddah1, Myadm, Eif4g2, Cct7, Papola, Ehd4, Hnrnpd, Atrx, Fat1, Hdlbp, Hspg2, Tm9sf3, Aak1, Nup155, Trim55, Mef2a, Chd4, Prkar1a, Top2a,
Tuba1b, Smc4, Arid1a, Dst, Mcam, Set, Zfp207, Rcn1, Ywhag, Spin1, Cdh11, Hmgb1, Rlim, Itga1, Notch1, Nckap1, Tpr, Anxa6, Ywhab, Tpm1, Ppfibp1, Zmiz1, Trim44, Caprin1, Birc6,
Dpysl3, Hdac2, Chsy1, Rab1a, Srsf7, Cdh2, Pafah1b2, Tcp1, H3f3b, Hmgcs1, Pdgfra, Phldb2, Ssr3, Ywhae, Eif4g1, Sparc, Ptbp1, Synpo2, Ezr, Pafah1b1, Nopchap1, Vcan, Ddx6, Tpm3, Ptn,
Tpm4, Fbn2, Slc38a2, Igf2, Copa, Marcks, Ptpn11, Skil, Map4k4, Akap9, Col18a1, Gata4, Prxl2a, Pank3, Fn1, Myh6, Aqp4, Kmt2d, Upk3b, Eef1g, Ctnnb1, Kpnb1, Sox4, Ywhaz, Usp47,
Hspb7, Epb41l2, H1f0, Ank3, Lclat1, Rcan1, Colec12, Peg3, Hcfc1, Rbfox2, Hmgn1, Dhx9, Hsp90b1, Pabpc1, Cald1, Bclaf1, Calu, Ctsd, Cbx3, Hapln1, Adamts1, Supt16, Cnot1, Sh3glb1, Gnas,
Slc2a1, Cd44, Eif3a, Pakap, Ppp1cb, Dcbld2, Hsp90aa1, Unc5c, Hnrnpab, Calr, Cd34, Ccdc6, Ccdc50, Tmsb4x, Pmp22, Cemip2, Rrbp1, Ubb, Pdia4, Cbx5, Smc3, Oaz1, Rbm3, Tmsb10, Atp2b4,
Mid1, Sorbs2, Zfp266, Ftl1, Actg1, Glud1, Lmo7, Cttnbp2nl, Wnt5a, Gdi1, Nasp, Creb3l2, H2az1, Tagln, Flnb, Ubr4, Msn, Eif4a2, Morf4l2, Stt3b, Anxa5, Ran, Mical2, Mtpn, Mapk6,
Hmga2, Dnaja1, Furin, Peg10, Zyx, Kif5b, Sox9, Prrc2a, Itgb1, Usp34, Gyg1, Aff4, Lamc1, Arhgdia, Mef2c, Dync1h1, Fth1, Rbms3, Clasp1, Hnrnpul2, Loxl2, Ptprb, Cdon, Ptbp3, Fbn1,
Ddx17, Eef1a1, Pdlim3, Rcn3, Lamp2, Copb2, Tenm4, Appbp2, Rtn4, Maged1, Sptbn1, Daam1, Cd24a, Srrm2, Flrt2, Fbln2, Arpc2, Hnrnpu, Dnmt1, Elovl5, Calcrl, Chd1, Actb, Kif26b, Tanc2,
Atp2a2, Ago2, Akt3, Tnks2, Asb4, Actc1, Grb10, Ddx5, Ckap5, Gask1b, Gm15459, Calm1, Mex3a, Tuba1a, Rps3a1, Son, Fam91a1, Adam10, Heg1, Plk2, Ptprd, Bmpr2, Adam19, Rdx, Lamb1,
Ddb1, Rps2-ps10, Pbx1, Myrf, Pdia6, Bex3, Tmpo, Gsk3b, Rpl4, Anp32b, Irs1, Igf1, Tagln2, Pebp1, Nfia, Nono, Fat4, Ppp1r12a, Enc1, Has2, Ybx1, Col5a1, Ddx3x, Nucks1, Ssr1,
Fkbp1a, Csde1, Trip12, Csrp1, F2r, Cfl1, Nisch, Golim4, Igf2bp1, Akap13, Gnb1, Hnrnpk, Atp13a3, Plod2, Slc38a4, Vcp, Eef2, Tmem263, Ppic, Amotl1, Macf1, Npm1, Cd164, Fubp1, Cd81,
Gdi2, Lbh, Dpysl2, Mapre1, Coro1c, Unc5b, Cpd, Dlc1, Sfrp1, Csrp3, Ranbp2, Atp1a1, Igf2r, Nfib, Sec31a, Pdia3, Anapc1, Cux1, Timp3, Olfml2b, Ncam1, Ankrd1, Map1b, Cdk4, Ankrd11,
Afdn, Thbs1, Gpx3, Rhob, Huwe1, Nrdc, Stt3a, Cgnl1, Map4, Adcy6, Tek, Cdv3, Cd93, Slc8a1, Slf2, Lrrc8c, Morf4l1, Ctnna1, Rps6, Serbp1, Hspa5, Srsf2, Nap1l1, Hnrnpa2b1, Fkbp4,
Hsph1, Nrp1, Hspa8, Gm13394, Spon1, Il6st, Sf3b1, Tcf12, Nfatc1, Hsp90ab1, Spag9, Arf4, Srsf3, Fus, Med13, Syne2, Golgb1, Nid1, Rps4x, Mrfap1, Srsf1, P4hb, Dnmt3a, G3bp2, Flna,
Ryr2, Gm15500, Hectd1, Sipa1l1, Wdr26, Cnn1, Srrm1, Lman1, Tulp4, Dnajb11, Ctsl, Ivns1abp, Palld, Lrrc59, Setd5, Jcad, Serpinh1, Tnnt2, Canx, Anp32a, Tpt1, Akap11

Down-regulated or lower (498):
Rps16, Ak4, Ldb3, Ptgfrn, Slc25a37, Grip2, Uqcrh, Hbb-bt, mt-Atp6, Tnnc1, Copg2, Efna1, Trdn, Cacna2d1, Sorcs2, Myo16, Coro7, Agl, Fam169a, Gm26992, St3gal6, Socs2, Cspg4, Ttn, Cox5b,
Uqcr11, Cd84, Arpp21, Hipk2, Atosa, Etl4, Zfhx4, Hopx, Dmd, mt-Co1, Uqcr10, Rpl37a, Prss23, Fgf1, Cxxc4, Ptges3l, Slco3a1, Sphkap, Map3k20, Fabp3, Gjc1, Grik3, Ndufs7, Got2, Frem2,
Frem1, Cst3, Perp, Gys1, Fras1, Abca4, Nrp2, Pygl, Aldh1l2, Pam, Arid3b, Rpl10, Slc16a12, Gm42927, Igsf9, Pde4dip, Mgat4a, Sod2, Gja5, Hrc, Hbb-bh1, Smad9, Cracd, Tpm3-rs7, Tnnt1,
Atp5mf, Pdk3, Cldn6, Atp5pd, Cox5a, Ppp1r3c, Rps3a3, Abra, Prtg, Unc45b, Camk2d, Epas1, Pfkp, Mrpl12, Acaa2, Smyd1, Tm6sf1, Sgca, mt-Co3, Tmem47, Ndufa11, Srl, Mpped2, Fndc5, Slc25a4,
Ca14, Gmpr, Arhgef28, Cpt2, Mylpf, Lsmem1, Rps2, Atp5mc1, Plekha7, Atp5pf, Gm12896, GM20390, Bche, Mov10l1, Cdh1, Nav1, Nppa, Rps18, Entrep1, AC152063, Dnah8, Pcdh7, Cadm1, Rgs5, Klhl41,
Atrnl1, Rpl39, Tppp3, Rps12l1, Rora, Slc25a12, Rxfp1, Csrp2, Mapk4, Ldha, Dgkk, Rassf5, Ncs1, Nudt4, Itm2a, Iqsec1, Mdh1, Fastkd1, Ermap, Hspa9, Frmd4a, Vldlr, Myh7, Pgm2, Angpt1,
Cpne5, Zfp36l1, Cyc1, Mgst3, Irf5, Chchd10, Atxn1, Cavin3, Myl4, Grin3a, Sh3pxd2b, Accs, C1qbp, Plppr5, Adgrl2, Uqcrc2, Dcakd, Fsd2, Cryab, Nes, Vwf, Rps27, Fam81a, Tbc1d4, Ppat,
Ndufb8, Ca4, Rpl38, Itga6, Phka2, Hmga1, Fxyd1, mt-Nd2, Igfbp5, Pitx2, Tnni3, Myo10, Myl1, Myl3, Fbxl22, Cox7a1, Asb2, Qki, mt-Atp8, Patj, Col9a1, Nav2, Myl7, Cox6a1, Tbx3,
Etfa, Fgl2, Cd36, Dok5, Gata3, Mfn2, Atp5f1d, Cd59a, Actn2, Hbb-bs, Fhl1, Rbm4, Ptp4a3, Itgb1bp2, Hba-a2, Sema3a, Cox6a2, Hcn4, Kdg4, Usp25, Ptch1, Tmod1, Cdk6, Usp28, Higd1a,
Nop10, Zbed4, Rgs2, Obscn, Prlr, Cox4i1, Acadm, Ndufs6, Alpk3, Rpl10a, Cox7a2, Acta1, Hk1, Coro6, mt-Nd5, Ppif, Rps13-ps1, Jag1, Sh3bgr, Aff3, Myo5a, mt-Nd1, Mif, Col2a1, Postn,
Gapdh, Ptprt, Hspd1, Adcy5, Uqcrq, Atp5pb, Trim71, Acta2, Slc25a5, Homer2, Mest, Nrap, Fndc3c1, mt-Nd4l, Pttg1, Idh2, Abcc9, Slc25a13, Casq1, Cdkn1c, Rpl36, Rpl29, Ankrd16, Cxcl12, Lama2,
Robo2, Arap2, Cmya5, Slc43a2, Hif1a, Hadh, Gm29216, Atp5mc3, Cercam, Atp5me, Polr3g, Pdk1, Gfpt2, 9930111J21Rik2, Cluh, Gm12895, Hip1, Ppp1r13l, Prex2, Pgam2, Cep170b, mt-Cytb, Prkab2, Nav3, Tmem41a,
Stxbp6, Atp5f1a, Smpx, Slc6a6, Hdac9, Rcan2, Alpk2, Myo18b, Stx3, Mdh2, Myl2, Gm9843, Scube1, Sat1, Paqr9, Slc2a3, Hacd1, Rps28, Dtx3, Gm13370, Lpgat1, Adcy1, Mbnl3, Fam78a, Wnk1,
Mtfr1l, Vdac1, Cpt1b, Atp5mj, Syne1, Ppp2r3a, Hspb1, Acsl1, Ctnna3, Ppargc1a, Ccnd2, Fbxo40, Crybg3, Tmem252, Ank2, Slc4a4, 3425401B19Rik, Gm17132, Diras2, Ntm, mt-Nd6, Hadhb, Emcn, Etv1, Abhd2,
Zfp703, Plagl1, Abtb2, Erbb4, Ndrg2, Mt2, Casq2, Mtrnr2l7, Klhl31, L1cam, mt-Co2, Prelid1, Mybpc1, Pgap1, Tmem65, Nup210, Ube2a, Cox7b, Sox11, Arl5a, Gm10240, Pcp4l1, Pax8, Rps15, Klhl24,
Hbb-y, Hspb2, Rps7-ps3, Dclk1, Atp5f1e, Zbtb8os, Rps3a2, Myl9, Slc6a4, Atp1a2, Degs1, Tspan2, Lrp4, Dact1, Sdha, Uqcrfs1, Coa5, Capn6, Stard7, Wnk2, Atp5mg, 4930523C07Rik, Kcnq3, Jag2, Rps29,
Pdhb, Slit2, Lin28a, Gm10359, St6gal1, Eeig2, Plagl2, Satb2, Tgfbr3, Tlcd4, Eno3, Lmod3, Tpm2, Bcam, Rplp1, Col12a1, Klhl7, Armh4, Gm17131, Slc6a17, Pik3c2b, Prrx1, Ndufab1, Cdkn1a, G0s2,
Pygm, Rplp2, Vps13c, Cdc14b, Hba-x, Lamc2, Mrpl42, Scn7a, Gm42669, Casz1, Isl1, Pcsk6, Ndufv2, Dusp18, Sall4, Hsd11b2, Slc16a10, RP23-402O17, Camta1, Pdgfa, Sparcl1, Alas2, Klhl23, Ralgps2, Usp2,
Atp5f1c, Vcl, Gm12671, Rpl41, Abca1, Tspan9, Gipr, Cacna1c, Sdhc, Bnip3, mt-Nd4, Tagln3, Slc4a1, Hey1, Tril, Adss1, Ryr3, Cripto, Fsd1l, Cox8a, Cited1, Pgm5, Cox6b1, Myom1, Svil,
Wasf3, Fam217b, Vash2, Slit3, Aff2, Naca, Gabra4, Emb, Atp5po, Ndufv3, Ckb, Corin, Rpl3-ps1, Dstn, Txlnb, Pf4, Osbpl3, Fh1, Des, Eya1, Bmp4, Mrpl36, Nnt

Set: Mef2c Heart conditional Knockout GSE68147
Study: GSE68147
